OLA1
Homo sapiens, CM4AI KOLF21J CRISPRi Gene Perturbation Atlas, Harmonizome

Up-regulated genes (209):
SPAG6, EEPD1, ADAM8, LDHC, PVALEF, FOLR1, KLF1, ACOT13, FUT3, CATSPER3, SOWAHD, C10orf90, TIMP4, TXLNB, CRX, FMOD, EBF3, MYCT1, GPRC5A, PTPN20, NLRP10, ATP13A5, TMEM151A, TTR, SNTN,
AMN, BCO1, HPCAL4, CA9, RHAG, DCST1, CACNA1I, ODAD1, PRKACA, SEL1L2, RUNDC3B, IK, IFT52, KLK15, APBB3, MINDY4B, SH2D6, SHE, PRXL2A, ORM2, PTGER4, XCR1, MAP4K2, NLRP14, CHRD,
CRYGN, CFAP126, H3-7, HRC, ITGAL, COMMD6, TXNRD1, GRP, GATA1, EBI3, SPINK13, VEGFD, BTN1A1, FOXO6, SIN3B, NARS1, HYPK, PKD1L1, H4C14, EIF3K, MYL2, LGALS4, NUTM2D, ITGB5, APOH,
DTNBP1, ABO, CHCT1, ATAD3A, HTR1B, LRG1, C9, TGIF1, ALAS2, TM4SF19, SPINK14, ITK, FAM43B, SERPINB8, PTPRU, BCL2L15, ITGB7, CKM, TMOD4, RGS4, DIABLO, C11orf87, SSMEM1, GALNTL6, ENTPD2,
LGALS7B, GPR52, COL16A1, ZNF436, PKD2L1, LONRF3, TFPT, OR56A4, BDKRB1, GYPB, CD177, SLC25A45, FNDC9, MIF4GD, MT1A, TMPRSS11E, BRDT, IRX5, OPTC, EPPIN, PLA2G12B, GMNC, CLPTM1, PRORP, F7,
ABCA13, NME5, TMPRSS12, GCLM, GNAT3, PAX5, HNRNPF, UPK3B, EFCAB3, CYGB, TSHZ1, SNF8, MAGEA3, TCEA3, RFPL3, TNFSF15, AEBP1, TFAP4, FSD1L, LCN2, SLC38A8, HNF4A, HSF2, TP53TG5, ARL14EP,
LRRIQ4, DCDC2B, SLC28A2, CLDN23, DQX1, TDRD10, TCHP, CFB, VMA22, VWA3B, MUC20, PDE6A, TBATA, ECHDC3, SORD, CIRBP, CPLX3, PCDHB7, AOPEP, TBX3, ISM2, IL1A, SLC6A18, LYL1, MRPL53,
CD36, GATA4, SLC15A5, KLHL41, CLDN16, ACSM5, CIMIP2C, MAB21L1, NBN, POF1B, UPK3BL2, FGD2, PRR29, MEPE, NRTN, GPR22, ELAC2, KCNJ1, WNT3A, JHY, MRC1, MALRD1, PPP1R27, AIFM2, GLRA3,
DCAF4L1, DMBX1, DUSP22, ZFP3, P2RX6, IL33, SEC24A, PLPP4, MAP1LC3B2
